Organism: Homo sapiens
Source: Enrichr library LINCS L1000 Chem Pert
Set type: genes differentially expressed after treatment with a drug or compound
Resource: https://clue.io/

Up-regulated or higher (46):
ABLIM1, ACKR3, AKAP8L, ATF3, BHLHE40, BHLHE41, C3, CCL2, CCL8, CHGB, CLU, CTSB, CTSZ, CTTN, DYRK3, EGR1, EPHX1, FBLN1, FOLR1, FOSB, GPC1, ICAM3, JUNB, KLF4, MAFF,
MFAP5, MXRA5, NRCAM, NUPR1, PLD3, PRKACB, RBP1, RBP4, RELB, RETSAT, SAT1, SCG2, SEL1L3, SLC12A7, SLC1A3, SOX4, SOX9, TNFAIP3, TPP1, ZFP36, ZMAT3

Down-regulated or lower (92):
AQP3, ASPM, AURKA, AURKB, BIRC5, BUB1, BUB1B, CAB39, CCNA2, CCNB2, CCNF, CDCA3, CDK1, CDKN3, CENPA, CENPE, CENPF, CEP55, CLC, DCN, DEK, DEPDC1, DLGAP5, EMP2, ERBB3,
ESPL1, FGFR2, GAS1, GTPBP8, GTSE1, H2AX, H2AZ2, HMGB2, HMMR, HNRNPH3, HPGD, IDI1, IFI16, IGF1R, JCHAIN, KIF11, KIF14, KIF18B, KIF20A, KIF23, KIF4A, KRT15, LUM, MKI67, MNDA,
NCAPD2, NCAPG, NCAPH, NDC80, NEIL3, NUSAP1, PBK, PLK1, POLE2, PPP3CA, PRC1, PSIP1, PSRC1, PTTG1, RACGAP1, REEP5, RIN2, RPS11, RRM2, S100A8, SLC1A1, SLC38A2, SLC5A3, SMC4, SPAG5,
SPARC, SPC25, SRGN, TBL1XR1, TCN1, TMEM50A, TMPO, TMX4, TOP2A, TPX2, TRMT5, TTK, UBE2C, UBR7, USP1, VRK1, YKT6

Set: LJP006 A375 24H-AZD-5438-3.33
